Gene set: LJP005 MDAMB231 24H-crizotinib-10
Species: Homo sapiens
Database: Enrichr library LINCS L1000 Chem Pert
Set type: genes differentially expressed after treatment with a drug or compound
Resource: https://clue.io/

Up-regulated or higher (54):
- YPEL5 (yippee like 5)
- FOXO4 (forkhead box O4)
- GPR37 (G protein-coupled receptor 37)
- HBP1 (HMG-box transcription factor 1)
- SLC2A10 (solute carrier family 2 member 10)
- RNASE1 (ribonuclease A family member 1, pancreatic)
- SGK1 (serum/glucocorticoid regulated kinase 1)
- SOX4 (SRY-box transcription factor 4)
- ITM2C (integral membrane protein 2C)
- NEFL (neurofilament light chain)
- SELENOP (selenoprotein P)
- TPD52L1 (TPD52 like 1)
- GLUL (glutamate-ammonia ligase)
- ME2 (malic enzyme 2)
- PPFIBP2 (PPFIB scaffold protein 2)
- RASGRP1 (RAS guanyl releasing protein 1)
- AQP3 (aquaporin 3 (Gill blood group))
- TMT1A (thiol methyltransferase 1A)
- WIPI1 (WD repeat domain, phosphoinositide interacting 1)
- DHCR7 (7-dehydrocholesterol reductase)
- SCGB2A2 (secretoglobin family 2A member 2)
- BASP1 (brain abundant membrane attached signal protein 1)
- VAT1 (vesicle amine transport 1)
- CD36 (CD36 molecule (CD36 blood group))
- TNS1 (tensin 1)
- AKR1C3 (aldo-keto reductase family 1 member C3)
- CYBA (cytochrome b-245 alpha chain)
- ALDH1A1 (aldehyde dehydrogenase 1 family member A1)
- H2AC6 (H2A clustered histone 6)
- CRABP2 (cellular retinoic acid binding protein 2)
- AKR1C1 (aldo-keto reductase family 1 member C1)
- MXI1 (MAX interactor 1, dimerization protein)
- QPCT (glutaminyl-peptide cyclotransferase)
- S100P (S100 calcium binding protein P)
- APOD (apolipoprotein D)
- MLPH (melanophilin)
- TSPAN8 (tetraspanin 8)
- CYP51A1 (cytochrome P450 family 51 subfamily A member 1)
- ME1 (malic enzyme 1)
- ALDOC (aldolase, fructose-bisphosphate C)
- FCGRT (Fc gamma receptor and transporter)
- IFI27 (interferon alpha inducible protein 27)
- INSIG1 (insulin induced gene 1)
- SELENBP1 (selenium binding protein 1)
- SNCA (synuclein alpha)
- SQSTM1 (sequestosome 1)
- HMGCR (3-hydroxy-3-methylglutaryl-CoA reductase)
- CRYAB (crystallin alpha B)
- SULT1A1 (sulfotransferase family 1A member 1)
- SQLE (squalene epoxidase)
- DNAJB9 (DnaJ heat shock protein family (Hsp40) member B9)
- ISG20 (interferon stimulated exonuclease gene 20)
- PIR (pirin)
- SLC2A3 (solute carrier family 2 member 3)

Down-regulated or lower (25):
- CD44 (CD44 molecule (IN blood group))
- CDC25A (cell division cycle 25A)
- CSE1L (chromosome segregation 1 like)
- FEN1 (flap structure-specific endonuclease 1)
- FLNB (filamin B)
- FOSL1 (FOS like 1, AP-1 transcription factor subunit)
- GADD45B (growth arrest and DNA damage inducible beta)
- IGFBP7 (insulin like growth factor binding protein 7)
- LIG1 (DNA ligase 1)
- LOXL2 (lysyl oxidase like 2)
- MCM3 (minichromosome maintenance complex component 3)
- MCM4 (minichromosome maintenance complex component 4)
- MCM6 (minichromosome maintenance complex component 6)
- NUSAP1 (nucleolar and spindle associated protein 1)
- PCNA (proliferating cell nuclear antigen)
- PODXL (podocalyxin like)
- POLE2 (DNA polymerase epsilon 2, accessory subunit)
- PRIM1 (DNA primase subunit 1)
- PXDN (peroxidasin)
- RAN (RAN, member RAS oncogene family)
- RFC5 (replication factor C subunit 5)
- RRM2 (ribonucleotide reductase regulatory subunit M2)
- SERPINE1 (serpin family E member 1)
- TUSC3 (tumor suppressor candidate 3)
- ZWINT (ZW10 interacting kinetochore protein)
